Organism: Mus musculus
Source: Enrichr library HDSigDB Mouse 2021
Set type: gene signatures collected for Huntington's disease research
Resource: https://www.hdinhd.org/

Genes (437):
Abcc4, Abcg2, Abr, Acap2, Adam23, Adcy5, Adgrl3, Afdn, Agmo, Ahcyl2, Akap10, Akap6, Akap8l, Akap9, Akt3, Alas1, Aldh2, Ank2, Ankhd1, Ankrd13c, Anks1b, Ano4, Ap1s2, Ap3s1, Aplp2,
Apod, Apoe, Arel1, Arfgef1, Arhgap18, Arhgap21, Arhgap26, Arhgap29, Arhgap31, Arhgef1, Arhgef12, Arhgef2, Arhgef28, Arid2, Arl15, Asxl2, Atf7ip, Atp10a, Atp13a5, Atp2a2, Atp2b1, Atp6v1h, Atxn1, Atxn7l1, Auts2,
B3galt1, Baz2b, Bbip1, Bcar3, Bex1, Braf, Bri3, Brwd1, Bsg, Cacna1a, Cacna1e, Cacnb2, Cadm1, Cadm2, Calr, Camk2n1, Camk4, Ccdc12, Ccdc141, Ccdc85a, Ccnd3, Ccny, Cd200, Cdh18, Cdh2,
Cdk13, Celf2, Cfhr4, Cgnl1, Chfr, Chst11, Ckb, Cnot4, Cnot6l, Cntn5, Cntnap2, Cobll1, Colec12, Coro2b, Cox8a, Cpd, Csgalnact1, Csnk1a1, Csnk1g3, Cspp1, Cst3, Dbp, Dcc, Ddx17, Ddx24,
Ddx5, Ddx50, Dennd1a, Dennd5b, Desi2, Diaph2, Dip2c, Dlc1, Dlg2, Dock9, Eci3, Edil3, Efr3b, Eif1, Elf1, Elp4, Enpp2, Epas1, Epc1, Epn2, Erbin, Erc1, Esyt2, Fam193a, Fbxl17,
Filip1, Fnbp1l, Foxp1, Frmd4b, Fto, Fut8, Gab1, Gabrb3, Gabrd, Gcnt2, Ghitm, Ghr, Glud1, Glul, Gmds, Gnb1, Gpatch8, Gpc6, Gpcpd1, Gpm6a, Gpm6b, Gpr146, Gpr88, Grb14, Gria2,
Grip1, Grm3, Grm7, Hectd1, Herc1, Hexa, Hip1, Hipk3, Hmcn1, Hmox2, Hnrnpa2b1, Hnrnpdl, Hras, Hs6st3, Hspa5, Hspa8, Id3, Igf1r, Il1rapl1, Ino80d, Ireb2, Itih5, Itm2a, Itpr2, Kat6a,
Kcnd2, Kcnip4, Kdm5c, Kif5b, Klf7, Klhl2, Kmt2e, Kmt5b, Laptm4a, Ldha, Ldlrad3, Lef1, Lin52, Lingo2, Lmntd1, Lmo2, Lrba, Lrmda, Lrp1b, Lrrc4c, Lrrtm4, Lsamp, Luzp1, Macf1, Magi2,
Magi3, Map1b, Map3k1, Map4k3, Marf1, Mast4, Mat2a, Mbnl1, Mbnl2, Mboat2, Mecom, Mef2c, Mff, Mib1, Micu2, Mob3b, Mon2, Mprip, mt-Atp6, mt-Co1, mt-Co2, mt-Co3, mt-Cytb, mt-Nd1, mt-Nd2,
mt-Nd3, mt-Nd4, Myl12b, Myo10, Myo1d, Nbea, Nbeal1, Ncam2, Ncoa1, Ncor1, Nedd4l, Negr1, Nfib, Ngef, Nlgn1, Nploc4, Nr1d1, Nr3c2, Nrg1, Nrgn, Nrxn1, Nsd3, Nufip2, Numb, Nxpe2,
Nxpe4, Osbpl9, Otud7b, Palmd, Pard3, Parvb, Pcdh10, Pcdh9, Pclo, Pcp4, Pcp4l1, Pcsk1n, Pde10a, Pde4d, Pde7b, Pde8b, Pdgfb, Pdgfd, Peli2, Penk, Phactr1, Phf3, Phlpp1, Pi4ka, Pik3c2a,
Pik3ca, Pitpnc1, Plcl1, Pllp, Plp1, Pltp, Plxdc2, Plxna2, Pmepa1, Ppfibp1, Ppia, Ppib, Ppig, Ppp1r9a, Ppp2r3a, Ppp2r5a, Ppp4r1, Prdm16, Prex2, Prkce, Prkch, Prkg1, Pros1, Prrg1, Psap,
Psip1, Psma3, Pspc1, Ptbp3, Ptms, Ptprb, Ptprj, Ptprm, Rab6a, Rabgap1, Rabgap1l, Ralgapa1, Ralyl, Rap1a, Rapgef1, Rapgef5, Rasal2, Rb1, Rbfox2, Rbm26, Rbms1, Rcan2, Rdx, Retreg1, Rfx7,
Rgs7bp, Rgs9, Rhoa, Rhobtb1, Rictor, Rnf213, Robo2, Rora, Rps8, Rsf1, Rsrp1, Rtn1, Rtn3, Rundc3b, Runx1t1, Scaper, Scg2, Scn4b, Sdcbp, Selenop, Sema6a, Senp7, Serinc1, Serinc3, Setx,
Sf3b2, Sgcz, Sgms1, Shank3, Shoc2, Slc24a3, Slc39a10, Slco2b1, Smarca2, Smchd1, Smg6, Sntg1, Sorbs1, Sox5, Sparc, Sparcl1, Spata6, Spns2, Spock2, Srgap2, Srrm2, Srsf5, Ssr1, St6gal1, St6galnac3,
Stag1, Stk24, Stmn3, Stox2, Strn, Stx3, Stxbp1, Stxbp5l, Sucla2, Susd6, Syne1, Tanc2, Tatdn1, Tbc1d4, Tbc1d5, Tbk1, Tcf12, Tcf4, Tcf7l1, Thsd7a, Timp3, Tjp1, Tmcc1, Tmco1, Tmem158,
Tmsb4x, Tmtc2, Tnrc6c, Tpr, Trip12, Tsc22d3, Tshz2, Tspan13, Tspan7, Ttc28, Ttc3, Ttr, Txlng, Ubb, Ubc, Ube2e3, Ube2g1, Ube2h, Ube3a, Ubl5, Ubn2, Ubr1, Uchl1, Uimc1, Usp34,
Usp46, Vapa, Vps13a, Vps13b, Wipi2, Xpr1, Ypel2, Ywhae, Zc3h7a, Zdhhc17, Zmynd11, Zwint

Gene set: Genes Changed In Endothelial Cells Of R6/2 Vs WT PMID32681824
Study: PMID:32681824
